BRD-K70401845_erlotinib_HCC515_24_h_3.33_um
Homo sapiens, Harmonizome dataset LINCS L1000 CMAP Signatures of Differentially Expressed Genes for Small Molecules

Set type: small molecule perturbation
Association: gene-small molecule associations by differential expression of gene following small molecule perturbation
Measurement: gene expression by L1000 assay

Increased expression (79):
1060P11.3, ANXA4, APOD, ATP9A, C1QB, CAPN1, CD14, CD163, CD59, CFB, CRYAB, CTSB, CTSH, CYB5A, CYP4B1, DAB2, DDX3Y, DEFB1, DEPTOR, EIF1AY, EPHX1, FARP1, FPGS, FRMD4B, GLUL,
GOLPH3, GPNMB, GRN, HMGCS1, HMOX1, HOXC6, HSPB8, KRT23, KRT7, LAMP2, LCN2, LTBP3, MAPT, MME, MMP7, MSMO1, MT1F, MTSS1, MUC1, MYL9, NEBL, NOL3, NUPR1, PAM, PCP4,
PDZK1, PDZK1IP1, PIK3R1, PLAAT4, PLCB1, PLIN2, PROM1, QPRT, RARRES1, RBP1, RPS4Y1, RRAGD, SC5D, SCNN1A, SERPINA3, SERPINF1, SERPING1, SLC15A2, SPON2, TACSTD2, TCN1, TCTA, TNFSF10, TNFSF13, TNS1,
TPD52L1, TSC22D3, UBE2L6, VAT1

Decreased expression (48):
APOBEC3B ARL4C ASPM BUB1 CCNA2 CCND1 CDC25A CDC6 CENPE CENPF CEP55 CLEC2B COL1A2 DEGS1 DLK1 DTL DUSP4 DUSP5 DUSP6 ETV5 FGFR3 FKBP14 FOXF2 GAL HELLS
IER3 IGFBP3 KIF14 KIF18B KIF20A MCM10 NEK2 PBK POSTN PSD3 PSPH RAD51AP1 RFC3 RGS2 RRM2 SHCBP1 SLC16A1 SLC5A3 SPRY2 TIAM1 VIM ZEB1 ZWINT
